# BRD-K88429204_-666_MCF7_6.0_h_10.0_um

Organism: Homo sapiens
Source: Harmonizome dataset LINCS L1000 CMAP Signatures of Differentially Expressed Genes for Small Molecules
Set type: small molecule perturbation
Association: gene-small molecule associations by differential expression of gene following small molecule perturbation
Measurement: gene expression by L1000 assay

Increased expression (7):
ANKRD36B, CRABP2, KRT23, PLAU, RNF167, S100A6, SFRP4

Decreased expression (9):
1060P11.3, CCR7, CD93, EMP1, FPGS, MAGEA3, MAGEA6, NELL2, SRPX
